# MOS

Organism: Homo sapiens
Source: Harmonizome dataset LINCS L1000 CMAP CRISPR Knockout Consensus Signatures
Set type: gene perturbation
Association: gene-gene associations by differential expression of gene A following perturbation of gene B
Measurement: gene expression by L1000 assay

v-mos Moloney murine sarcoma viral oncogene homolog. MOS is a serine/threonine kinase that activates the MAP kinase cascade through direct phosphorylation of the MAP kinase activator MEK (MAP2K1; MIM 176872) (Prasad et al., 2008 [PubMed 18246541]).[supplied by OMIM, Jul 2009] (NCBI Entrez Gene Database, 4342)

Increased expression (250):
PCNA, SFRP1, ELANE, AKR1B10, CEACAM6, S100P, S100A12, S100A9, BEX1, ACKR3, GALNT12, SLC16A1, PLOD2, ANXA3, KYNU, AKR1C3, GPX2, CCP110, SERPINB2, TCN1, HACD3, OLFM4, ADAM10, AHCYL1, LGALS3BP,
CA2, VCAN, CHGB, COL15A1, STAT1, LYZ, MX2, MS4A3, CITED2, NTS, GNAQ, SHTN1, AZU1, CDC20, MAN2A1, NQO1, DNAJA3, DDX21, DDR2, H1-0, ZMIZ1, ZNF91, MTUS1, TOX3, TYMS,
EPB41L4B, HK2, CXCL3, RHOB, S100A8, SLC39A14, SPINK1, ALDH1A3, EIF5B, ETS1, POU2AF1, RNF130, NCOA3, SALL1, EPCAM, FLNA, PHACTR2, F3, ABAT, ZEB2, KLF7, CST3, SRSF1, IGFBP5, STK39,
ME2, PLIN2, CEACAM8, ZNF281, TGIF1, PFKFB3, CTSG, PCLAF, DEFA4, FERMT1, VSNL1, NOP56, CEACAM1, MMD, NACC2, VPS35, GAB2, TNFAIP8, SULT1A1, MT2A, PRKACB, LTF, XIC, CNDP2, SLC6A14,
MPO, GABRE, ITGA6, AKR1C2, FRS2, ALDH1A1, GPI, CADM1, CPE, MMP8, FA2H, DHRS9, ELP1, ADM, TRIB3, PIAS1, GCH1, SLC2A3, GOLM1, BMP4, CCDC86, REV3L, GCA, TASOR2, ENAH,
PRTN3, MNDA, ATP2A3, AKAP1, CHEK1, TMEM230, HLA-F, CDS2, EEIG1, CFD, GNA13, GCNT1, CTSH, CD164, LRRFIP1, CHD7, PPIF, CXCL5, IDE, PHLDA1, DMXL2, HHEX, RUNX1T1, ALDOA, CAMP,
FGFBP1, ENO2, MLXIP, MYRF, SPOCK1, LCN2, GRIA2, MARCKS, GMDS, ENPP2, PTBP3, CPD, H1-10, KAT6B, PLCB4, RGS5, KCTD14, TDRD7, SLC2A10, PRDX2, RRBP1, YAP1, SMC1A, MX1, SNX5,
NSFL1C, PLBD1, PPFIA1, TYMP, DIXDC1, ACTN1, B3GNT2, FCN1, PDE8A, SIRPA, DIPK1A, DKK1, OXA1L, C21orf91, PLIN1, TENT5A, PANK2, MID1IP1, FNDC3B, CRK, NHERF1, BRD7, CXCL10, TFF1, GLG1,
CAMK2N1, MAGEA4, LRRC8D, GPATCH8, TLR4, SULT1C2, EML4, ASPH, LYN, CST4, HAND2-AS1, DPP8, RSL1D1, TLK2, ZCCHC14, PGAM1, WAC, FEZ1, MOCOS, AKR1C1, SERPINA1, ADAMDEC1, ARTN, NAP1L3, GATA6,
SULT1A2, SLC6A8, VEGFC, ZNF423, CDKN1A, RBBP7, CD14, PHLPP1, CEP55, EREG, KIF1B, RNF128, OPHN1, JARID2, CSNK1E, RNASE3, CXCL11, IFIT3, ADIPOQ, ZFAND5, NINJ1, CNN1, KMT5B, CSNK1A1, EPS8L3

Decreased expression (250):
NNMT, AQP3, HOPX, TNNT1, DLK1, PTN, NPTX2, TNNC1, EIF1AY, MEF2C, CLIC5, RGCC, RTN2, RPS4Y1, KDM5D, CYP4B1, MYL1, RFTN1, SRGN, S100A2, IGFBP2, LXN, FOLR1, ANOS1, LAMP3,
KLHL41, TNNC2, MYBPC1, PDLIM3, MB, TCTA, TNNI2, TNNI1, DOK5, SLC1A1, ADGRF5, CKM, BBOX1, MYH3, SCGB1A1, DDX3Y, TMEM100, MYL11, SEMA5A, CCN2, FRZB, BLTP2, GNAS, SPON1, ECI2,
TTN, TSPAN12, SLC34A2, ABCC4, GMPR, STK10, ACTN2, MAP3K5, FABP7, DEGS1, UFM1, MYL2, MLF1, BCHE, SLN, TMSB15A, KRT13, DDX11, LRRC17, SPRY4, FCN3, ENO3, YBX3, ACTA1, CSRP3,
CHI3L1, HSPB8, TEAD4, PCCA, YTHDF1, HLA-DQA1, HEY1, COL2A1, ARHGAP29, PODXL, TYROBP, RABAC1, SPON2, GUCY1A1, FIS1, COLEC12, CD99, TACSTD2, LBH, NEFH, PRR5, CHODL, MUC16, SPRED2, FLNC,
SPINK2, TNNT3, PITX3, OSBPL3, STEAP1, DAB2, MYH2, ERG, SIRT3, SMPX, SERPINB6, NID2, SFTPD, LZTFL1, FAM3C, PDGFRA, H2BC12, COPS7A, PHTF2, CHRNA1, CELSR1, HSPB3, GUCY1B1, NDNF, SIK1,
SLC2A4RG, GPM6A, SEMA3C, REEP1, NUSAP1, PSMD13, EGR3, DEPP1, ADGRG2, LAT2, CTSW, GYPC, MYOT, TDO2, PAPSS2, HPGD, IGFBP4, NR2F1, SOSTDC1, CYBRD1, TMEM14B, PLAAT1, TUBA1A, CPA3, ALDH5A1,
ACP3, CDH6, HOXC10, KLK2, SERTAD2, MSMB, MSLN, NLRP2, KIAA0040, MAOB, CYTL1, TMOD1, DNAJC12, NEDD9, MAP7, ACP5, MYH8, LIMS1, ATP2A1, PAEP, TMEM41B, POLE2, TARP, LCP1, TMEM158,
NRN1, SCNN1B, TPM3, TIE1, NUDT4, RAMP1, LYPD1, HEATR1, DPY19L1, ZNF226, PSMD10, SUMO3, CAPG, THBS4, SNCA, PDLIM2, SLC2A5, ARID4A, CYFIP1, TIPRL, GGH, OXTR, SYNPO, ZIC1, COL6A3,
TM4SF1, ADSL, EFNB2, KLK3, OBSL1, LDLRAD4, P3H2, WT1, ZNF83, GNG11, SLC44A4, IL20RA, MME, MYOZ2, RNASE1, SH3BGR, VIM, ENG, UROD, MFNG, PDZD2, LDB2, SPOCK2, DPYSL3, P4HA1,
PDLIM5, PPM1F, MXRA7, MYOZ1, TSEN2, ITM2A, FGFR4, NBL1, LSAMP, CD320, E2F2, AEBP1, AKR7A2, RAPGEF2, ANGPT2, GIMAP4, ITGA4, COL3A1, AQP1, PUF60, MICAL2, AQP4, MYL3, PRR5L, COA1

Link: https://ncbi.nlm.nih.gov/gene/4342
